# CPC006 A375 6H-ingenol 3, 20-dibenzoate-10.0

Organism: Homo sapiens
Source: Enrichr library LINCS L1000 Chem Pert
Set type: genes differentially expressed after treatment with a drug or compound
Resource: https://clue.io/

Up-regulated or higher (52):
- ABI2 (abl interactor 2)
- ABLIM1 (actin binding LIM protein 1)
- AGO2 (argonaute RISC catalytic component 2)
- AKT1 (AKT serine/threonine kinase 1)
- ALDH18A1 (aldehyde dehydrogenase 18 family member A1)
- ALDH3A1 (aldehyde dehydrogenase 3 family member A1)
- APOE (apolipoprotein E)
- AQP1 (aquaporin 1 (Colton blood group))
- ARID5B (AT-rich interaction domain 5B)
- ATG10 (autophagy related 10)
- ATP1A1 (ATPase Na+/K+ transporting subunit alpha 1)
- ATP2C1 (ATPase secretory pathway Ca2+ transporting 1)
- ATP5F1D (ATP synthase F1 subunit delta)
- ATXN10 (ataxin 10)
- ATXN2L (ataxin 2 like)
- AURKA (aurora kinase A)
- BCLAF1 (BCL2 associated transcription factor 1)
- BRS3 (bombesin receptor subtype 3)
- CARMIL1 (capping protein regulator and myosin 1 linker 1)
- CCND1 (cyclin D1)
- CDC20 (cell division cycle 20)
- CDKN2D (cyclin dependent kinase inhibitor 2D)
- CEP72 (centrosomal protein 72)
- CEP85 (centrosomal protein 85)
- CERS4 (ceramide synthase 4)
- CHMP1B (charged multivesicular body protein 1B)
- CLDN7 (claudin 7)
- CLN8 (CLN8 transmembrane ER and ERGIC protein)
- CNPY2 (canopy FGF signaling regulator 2)
- DBH (dopamine beta-hydroxylase)
- DHRS7 (dehydrogenase/reductase 7)
- DLEC1 (DLEC1 cilia and flagella associated protein)
- EIF4E (eukaryotic translation initiation factor 4E)
- FZD3 (frizzled class receptor 3)
- GTF2H2B (general transcription factor IIH subunit 2B (pseudogene))
- HDC (histidine decarboxylase)
- IL15 (interleukin 15)
- ITGB3 (integrin subunit beta 3)
- KIF18B (kinesin family member 18B)
- MLN (motilin)
- MTCL1 (microtubule crosslinking factor 1)
- NOS3 (nitric oxide synthase 3)
- NOSIP (nitric oxide synthase interacting protein)
- NR2F6 (nuclear receptor subfamily 2 group F member 6)
- PPP1R7 (protein phosphatase 1 regulatory subunit 7)
- PTK2B (protein tyrosine kinase 2 beta)
- RAP1GAP (RAP1 GTPase activating protein)
- RUVBL1 (RuvB like AAA ATPase 1)
- ST3GAL6 (ST3 beta-galactoside alpha-2,3-sialyltransferase 6)
- SYK (spleen associated tyrosine kinase)
- TNPO2 (transportin 2)
- XBP1 (X-box binding protein 1)

Down-regulated or lower (6):
- CRB1 (crumbs cell polarity complex component 1)
- AMOT (angiomotin)
- ZNF783 (zinc finger protein 783)
- MYO1F (myosin IF)
- HTR2C (5-hydroxytryptamine receptor 2C)
- HTR3A (5-hydroxytryptamine receptor 3A)
